Set: CPC002 HA1E 6H-h-9 dihydrochloride-10.0
Species: Homo sapiens
Database: Enrichr library LINCS L1000 Chem Pert
Set type: genes differentially expressed after treatment with a drug or compound
Resource: https://clue.io/

Up-regulated or higher (91):
TAPBPL, ITGA10, ITGA7, INO80B, PPP2R5E, LTBP4, HTR3A, DDX19A, GNAS, AKAP9, CAPG, RPS6KB1, B4GALT1, CCND3, ABCA1, ACHE, HMBS, GABPB1, TGM3, SPICE1, ASGR2, KERA, TMEM70, EHD2, ITCH,
PI3, KRIT1, ITGA4, KRT31, FERMT2, IQSEC3, ERG28, COQ8B, FMO5, PTMA, ANKRD26, OPRD1, ABAT, KARS1, NR4A2, PPID, IGKC, NSG2, TBC1D1, AKAP13, OSBPL7, IMPG1, OGT, TNFAIP8, HSPG2,
PLPBP, KAZN, CEP76, HADH, TFCP2, MPP3, SYNRG, NOX1, COPA, NPHS1, AMPH, HTR2C, EBF2, CRB1, PGRMC1, NSUN7, CHI3L1, ZNF407, AHCYL2, PRPF18, ITM2B, AP2S1, HUNK, TCTN3, LAMP2,
TMEM131L, EPHX2, CNDP2, HUS1, NR0B1, ENDOU, ABI2, TANC2, ATP6V0C, DEFB1, C6orf62, BCAR3, BPIFA1, DAZAP2, ADCY1, JPT2

Down-regulated or lower (96):
ATF7IP, CDC27, ATP2B1, TNFRSF21, TRIB1, CSTF1, EGR1, ZNHIT2, EFCAB11, APC2, MTHFD2, IKBKE, IL1B, CASP2, BAHCC1, EIF2S2, GNA15, CREBZF, LOC400084, GPC1, GAR1, TMED10, CD3E, RGS2, DLEC1,
ALDOA, CD28, NPY, CTBS, EHD1, AMOT, BABAM2, CD7, SPDL1, ARHGAP25, ZNF783, TMEM230, CRYBB1, CSHL1, ATP5PO, DPY19L2P2, ARHGAP11A, AKR1C1, CELSR3, FGF9, ZNHIT6, ARL2BP, DPT, CHRNG, APMAP,
HLA-DMA, ADCY2, PSMB10, CENPM, ATP5PF, H3C11, CHD3, HAO1, ALDH9A1, GUCY1B1, CCL17, B4GALT7, BAX, ZBTB35, BRD4, CIB2, RAB11B, ITFG1, ASAP3, ABCF3, DPYD, CLEC1B, PPP2R3C, ALPL, ATXN2L,
IGFBP2, CLN8, MTCL1, SLC5A6, DICER1, MYDGF, NALF2, GAP43, ARID5B, ACOX3, DYRK1B, RFX5, REX1BD, LINC01565, CDC14B, ARHGEF18, GET1, RALGDS, ALPK3, ABCC10, LAGE3
